Organism: Homo sapiens
Source: Harmonizome dataset Tahoe Therapeutics Tahoe 100M Perturbation Atlas
Set type: drug perturbation
Association: gene-drug perturbation associations by differential expression of gene following drug perturbation
Measurement: gene expression by RNA-seq

Increased expression (100):
GRAMD1B, TXNRD1, EIF1, CXCL8, TOP2A, IGFBP3, WDR43, DOCK5, NNMT, ARL5B, OSMR, EEF1A1, NCEH1, CYP24A1, HNRNPU, TBC1D8, HIVEP2, IL6, TFPI, NTN4, EDIL3, FGA, MKI67, RFWD3, TMEM87A,
SP3, TNFAIP8, SUB1, MAP3K20, SRGN, PM20D1, UBXN4, KPNB1, MFF, GORASP2, PSME4, FLOT1, CREB1, MAP3K2, AVL9, CMSS1, CYP1B1, MTHFD2, NDUFV2, KCNQ5, NR3C1, ATXN3, INHBA, ANXA5, UFM1,
HLA-B, LDHA, ANP32B, MMADHC, GOLPH3, RAN, DHRS7, ITGB5, SLC25A3, NLN, CDCP1, LAMB1, FGD6, ANKRD28, PTEN, ARTN, HM13, CIRSR, STARD4, VEGFC, MYADM, MT1F, CCL5, FAM168A, DSTN,
TMEM167A, PDCD4, DLGAP5, IMMT, CKAP5, SHCBP1, AXL, HDAC9, NCAPG2, LRP10, BIRC3, NSUN6, DGKD, DDX18, PNPLA8, CCNT1, MIS18BP1, ARPP19, NPC1, RBPJ, KIFC3, ZRANB2, SCAF8, G2E3, CCL2

Decreased expression (100):
- HSPA5 (heat shock protein family A (Hsp70) member 5)
- ROBO2 (roundabout guidance receptor 2)
- FTL (ferritin light chain)
- PDE4D (phosphodiesterase 4D)
- TMSB10 (thymosin beta 10)
- GAPDH (glyceraldehyde-3-phosphate dehydrogenase)
- HSP90B1 (heat shock protein 90 beta family member 1)
- DYNC1H1 (dynein cytoplasmic 1 heavy chain 1)
- FMNL2 (formin like 2)
- THSD4 (thrombospondin type 1 domain containing 4)
- NFAT5 (nuclear factor of activated T cells 5)
- PABPC1 (poly(A) binding protein cytoplasmic 1)
- TRIO (trio Rho guanine nucleotide exchange factor)
- DST (dystonin)
- BASP1 (brain abundant membrane attached signal protein 1)
- FNDC3B (fibronectin type III domain containing 3B)
- PLOD2 (procollagen-lysine,2-oxoglutarate 5-dioxygenase 2)
- ACTG1 (actin gamma 1)
- AHNAK (AHNAK nucleoprotein)
- HNRNPA2B1 (heterogeneous nuclear ribonucleoprotein A2/B1)
- IER3 (immediate early response 3)
- DOCK4 (dedicator of cytokinesis 4)
- HSP90AA1 (heat shock protein 90 alpha family class A member 1)
- CMIP (c-Maf inducing protein)
- ZFAND3 (zinc finger AN1-type containing 3)
- KCNMA1 (potassium calcium-activated channel subfamily M alpha 1)
- NEDD4L (NEDD4 like E3 ubiquitin protein ligase)
- EXT1 (exostosin glycosyltransferase 1)
- RPLP1 (ribosomal protein lateral stalk subunit P1)
- MACF1 (microtubule actin crosslinking factor 1)
- HSP90AB1 (heat shock protein 90 alpha family class B member 1)
- CRIM1 (cysteine rich transmembrane BMP regulator 1)
- FLNB (filamin B)
- PARD3 (par-3 family cell polarity regulator)
- ASPH (aspartate beta-hydroxylase)
- HNRNPC (heterogeneous nuclear ribonucleoprotein C)
- FBXO11 (F-box protein 11)
- APP (amyloid beta precursor protein)
- PKM (pyruvate kinase M1/2)
- RAB7A (RAB7A, member RAS oncogene family)
- MCL1 (MCL1 apoptosis regulator, BCL2 family member)
- AGAP1 (ArfGAP with GTPase domain, ankyrin repeat and PH domain 1)
- MAML3 (mastermind like transcriptional coactivator 3)
- ERO1A (endoplasmic reticulum oxidoreductase 1 alpha)
- IMMP2L (inner mitochondrial membrane peptidase subunit 2)
- ITGB1 (integrin subunit beta 1)
- GNAS (GNAS complex locus)
- VIM (vimentin)
- RPL19 (ribosomal protein L19)
- SHANK2 (SH3 and multiple ankyrin repeat domains 2)
- YBX1 (Y-box binding protein 1)
- ABL2 (ABL proto-oncogene 2, non-receptor tyrosine kinase)
- ARIH1 (ariadne RBR E3 ubiquitin protein ligase 1)
- RAB1A (RAB1A, member RAS oncogene family)
- PDE8A (phosphodiesterase 8A)
- RERE (arginine-glutamic acid dipeptide repeats)
- MYOF (myoferlin)
- RPS4Y1 (ribosomal protein S4 Y-linked 1)
- CANX (calnexin)
- RAD51B (RAD51 paralog B)
- PFN1 (profilin 1)
- CYTH1 (cytohesin 1)
- UTRN (utrophin)
- ANXA2 (annexin A2)
- ASAP1 (ArfGAP with SH3 domain, ankyrin repeat and PH domain 1)
- KDM5B (lysine demethylase 5B)
- EFNA5 (ephrin A5)
- FLNA (filamin A)
- PTK2 (protein tyrosine kinase 2)
- SAMD4A (sterile alpha motif domain containing 4A)
- POLR2A (RNA polymerase II subunit A)
- ARHGAP12 (Rho GTPase activating protein 12)
- ASH1L (ASH1 like histone lysine methyltransferase)
- IFRD1 (interferon related developmental regulator 1)
- ELL2 (elongation factor for RNA polymerase II 2)
- ASAP2 (ArfGAP with SH3 domain, ankyrin repeat and PH domain 2)
- RPS19 (ribosomal protein S19)
- FNBP1L (formin binding protein 1 like)
- CTNNB1 (catenin beta 1)
- LMNA (lamin A/C)
- SMOC1 (SPARC related modular calcium binding 1)
- ZSWIM6 (zinc finger SWIM-type containing 6)
- EIF4A1 (eukaryotic translation initiation factor 4A1)
- PTPRM (protein tyrosine phosphatase receptor type M)
- CDH4 (cadherin 4)
- UBR5 (ubiquitin protein ligase E3 component n-recognin 5)
- S100A10 (S100 calcium binding protein A10)
- MKLN1 (muskelin 1)
- TFRC (transferrin receptor)
- GNB1 (G protein subunit beta 1)
- FUS (FUS DNA/RNA binding protein)
- NAP1L1 (nucleosome assembly protein 1 like 1)
- BICC1 (BicC family RNA binding protein 1)
- SPTBN1 (spectrin beta, non-erythrocytic 1)
- ZNF207 (zinc finger protein 207)
- CUX1 (cut like homeobox 1)
- MYO1E (myosin IE)
- BZW2 (basic leucine zipper and W2 domains 2)
- BTBD7 (BTB domain containing 7)
- SPRED2 (sprouty related EVH1 domain containing 2)

Set: Entecavir (monohydrate)_NCI-H2030
Entecavir (monohydrate) perturbation in NCI-H2030 cell line (Tahoe Therapeutics)
